Set: TFAP2C
Species: Homo sapiens
Database: Harmonizome dataset CM4AI KOLF21J CRISPRi Gene Perturbation Atlas
Description: transcription factor AP-2 gamma (activating enhancer binding protein 2 gamma). The protein encoded by this gene is a sequence-specific DNA-binding transcription factor involved in the activation of several developmental genes. The encoded protein can act as either a homodimer or heterodimer with other family members and is induced during retinoic acid-mediated differentiation. It plays a role in the development of the eyes, face, body wall, limbs, and neural tube. [provided by RefSeq, Jul 2008] (NCBI Entrez Gene Database, 7022)
Set type: gene perturbation
Association: gene-gene perturbation associations by differential expression of gene A following perturbation of gene B
Measurement: gene expression by RNA-seq

Increased expression (269):
PTH, CDHR4, HSD11B1, C10orf90, TOMM20L, WFDC9, ITGA11, APOC4, XKR3, PCP4L1, PRDM7, FIBIN, IL1RN, AZGP1, NR4A2, LURAP1L, ORMDL1, C22orf42, GHRH, OR14A2, RERGL, SCN2A, CD160, SLC15A5, OLIG1,
FGD2, SLC6A3, EQTN, PAX6, KCNJ1, TSGA13, OSGIN1, PNMA5, NNMT, MUC6, PRICKLE4, TBX15, TNNI1, NPPB, MRPL53, SIGLEC7, RPE65, SPEG, MYO1G, GSTT2, OIT3, CHRNA10, HES2, STEAP4, LOC102724877,
PMCH, SMCO3, GPR78, S100A5, DLL4, OCSTAMP, TAS2R1, ANKRD34A, SLC10A4, PTGFR, TRPV6, ABCG5, PTGER3, TDRD6, OCM2, KCNE2, CRH, HRG, LOC128125816, KASH5, TRARG1, RTL9, ACOD1, PMIS2, H1-6,
STYXL2, EIF2S3B, ST6GALNAC2, CLDN14, PNLIPRP3, CFAP100, PCARE, TERB1, COXFA4L2, SPMIP9, CIMIP2C, ZC3H11C, LY6S, TEX53, ANKRD42-DT, PRRT1B, ZNF593OS, CTXND1, CCDC197, C1QTNF9B, NHLH1, C10orf53, ITFG1, AMHR2, CD48,
WNT11, AMBP, DMP1, ASPHD2, ATP13A5, GRXCR1, WEE2, HRH1, SIM2, DNASE2B, MYH13, CMKLR1, SPATA22, ARMCX5-GPRASP2, MOV10L1, MTMR11, C7orf57, CDKN2A, PSME3, MYOT, RUNX3, CREBZF, ENAM, ADAM2, RGCC,
SIAH3, CYP8B1, FATE1, CHRNA1, SLCO2B1, ZP2, GBA3, TBPL2, KRT15, TMEM31, PDCD1, ECM1, ALOX5AP, TMPPE, PRR15L, PRRX1, TEKT5, IL19, IFITM5, HOOK1, PCP2, ANKRD63, CTAGE9, SLC6A17, SLC52A1,
CPA2, CLRN1, PIH1D2, HUS1B, RNLS, RAD51AP2, COX6A2, PCDHGA4, PCDHGA1, OXGR1, P2RY13, NUTM2F, AQP10, TTC36, HEPACAM, CPN2, FAM151A, ADAM18, CDCP2, CEACAM20, SLC34A1, CD226, IRX3, CLEC2A, DCST2,
LRRC24, SIDT1, PRDX3, ZC2HC1B, CASQ2, THEM5, AMER2, VCAM1, RAPGEF6, RIN1, ZBED6, MAGED4B, C11orf42, RNF224, SYTL5, PLA2G2A, PATE1, ARGFX, CHRM1, PXT1, CHAT, ETV3L, LRRN4, GRIN1, CRIP1,
NABP1, CYB5B, TRMU, OPA3, ZNF850, CC2D2A, MTG2, STK38L, CDH9, CIMAP1D, PIGBOS1, HSD17B2, MDC1, DRD3, CTSH, MEOX2, CHST5, C16orf46, PDGFC, BCHE, C14orf119, ATP5MJ, LRRC32, GPRC5A, DNAH8,
LTC4S, PLK3, PIK3CD, PSMD12, ADISSP, PSAT1, TP53I3, KIF1A, PSRC1, BICDL1, RFC3, ID4, FLT4, HSPA9, N4BP3, MRPL47, EIF2B5, CCDC157, ROR2, UVSSA, AKT1, PTTG1, LCMT2, MXD4, MYT1,
MAP3K14, MTSS1, IL13RA1, ARHGAP27, TCN2, TM4SF18, CCDC150, EEF2KMT, MXD1, ATP6V0E2, RRBP1, HDAC1, MAPK4, CAMK1, SDC4, NUP42, HLA-DOA, RPL11, TMEM35B

Decreased expression (144):
- C1QL1 (complement C1q like 1)
- H2BC13 (H2B clustered histone 13)
- MEIOB (meiosis specific with OB-fold)
- LTBP3 (latent transforming growth factor beta binding protein 3)
- LRRC66 (leucine rich repeat containing 66)
- WLS (Wnt ligand secretion mediator)
- ALK (ALK receptor tyrosine kinase)
- RBBP5 (RB binding protein 5, histone lysine methyltransferase complex subunit)
- OR2H2 (olfactory receptor family 2 subfamily H member 2)
- PPP1R15B (protein phosphatase 1 regulatory subunit 15B)
- FRMPD1 (FERM and PDZ domain containing 1)
- ZNF98 (zinc finger protein 98)
- LCN10 (lipocalin 10)
- KCNH3 (potassium voltage-gated channel subfamily H member 3)
- SPDYE6 (speedy/RINGO cell cycle regulator family member E6)
- TMEM86A (transmembrane protein 86A)
- USP31 (ubiquitin specific peptidase 31)
- ABCA10 (ATP binding cassette subfamily A member 10)
- PRB3 (proline rich protein BstNI subfamily 3)
- KCNC3 (potassium voltage-gated channel subfamily C member 3)
- OR4M2 (olfactory receptor family 4 subfamily M member 2)
- WNT5A (Wnt family member 5A)
- C11orf87 (chromosome 11 open reading frame 87)
- TNFAIP3 (TNF alpha induced protein 3)
- ESRRB (estrogen related receptor beta)
- NPSR1 (neuropeptide S receptor 1)
- AIFM3 (AIF family member 3)
- PER3 (period circadian regulator 3)
- PKP1 (plakophilin 1)
- KHNYN (KH and NYN domain containing)
- LEP (leptin)
- BTBD18 (BTB domain containing 18)
- TPR (translocated promoter region, nuclear basket protein)
- NRSN1 (neurensin 1)
- MEIG1 (meiosis/spermiogenesis associated 1)
- RPUSD4 (RNA pseudouridine synthase D4)
- GJA9 (gap junction protein alpha 9)
- FBXL5 (F-box and leucine rich repeat protein 5)
- CXCR2 (C-X-C motif chemokine receptor 2)
- CCDC92 (coiled-coil domain containing 92)
- ZCCHC12 (zinc finger CCHC-type containing 12)
- IMPG2 (interphotoreceptor matrix proteoglycan 2)
- KLK6 (kallikrein related peptidase 6)
- PTPN22 (protein tyrosine phosphatase non-receptor type 22)
- HNRNPR (heterogeneous nuclear ribonucleoprotein R)
- SLC4A3 (solute carrier family 4 member 3)
- COMMD3 (COMM domain containing 3)
- ADPRHL1 (ADP-ribosylhydrolase like 1)
- PCDHGA9 (protocadherin gamma subfamily A, 9)
- CISH (cytokine inducible SH2 containing protein)
- MOG (myelin oligodendrocyte glycoprotein)
- NECTIN4 (nectin cell adhesion molecule 4)
- NSG2 (neuronal vesicle trafficking associated 2)
- ANKS1B (ankyrin repeat and sterile alpha motif domain containing 1B)
- DAZL (deleted in azoospermia like)
- NCDN (neurochondrin)
- GABRR2 (gamma-aminobutyric acid type A receptor subunit rho2)
- HSPA12B (heat shock protein family A (Hsp70) member 12B)
- FBXW12 (F-box and WD repeat domain containing 12)
- ZNF135 (zinc finger protein 135)
- PLSCR2 (phospholipid scramblase 2)
- SOWAHD (sosondowah ankyrin repeat domain family member D)
- MYH15 (myosin heavy chain 15)
- TIFA (TRAF interacting protein with forkhead associated domain)
- AQP4 (aquaporin 4)
- PODXL (podocalyxin like)
- AP3B1 (adaptor related protein complex 3 subunit beta 1)
- CREBRF (CREB3 regulatory factor)
- HNF1B (HNF1 homeobox B)
- CDC42BPA (CDC42 binding protein kinase alpha)
- RPP25 (ribonuclease P/MRP subunit p25)
- ZNF350 (zinc finger protein 350)
- RNF32 (ring finger protein 32)
- MIEF1 (mitochondrial elongation factor 1)
- TRIM38 (tripartite motif containing 38)
- TBC1D9 (TBC1 domain family member 9)
- ANKRD29 (ankyrin repeat domain 29)
- ZSCAN30 (zinc finger and SCAN domain containing 30)
- HNF4G (hepatocyte nuclear factor 4 gamma)
- ZNF57 (zinc finger protein 57)
- JAK2 (Janus kinase 2)
- EVI5L (ecotropic viral integration site 5 like)
- MSC (musculin)
- HINT1 (histidine triad nucleotide binding protein 1)
- FOXO1 (forkhead box O1)
- MAP3K13 (mitogen-activated protein kinase kinase kinase 13)
- RIMS4 (regulating synaptic membrane exocytosis 4)
- BCAT2 (branched chain amino acid transaminase 2)
- AFF3 (ALF transcription elongation factor 3)
- POLR3F (RNA polymerase III subunit F)
- SLBP (stem-loop histone mRNA binding protein)
- ZNF658 (zinc finger protein 658)
- KLF6 (KLF transcription factor 6)
- MID1IP1 (MID1 interacting protein 1)
- ZNF90 (zinc finger protein 90)
- PKN1 (protein kinase N1)
- ZFPM2 (zinc finger protein, FOG family member 2)
- REDIC1 (regulator of DNA class I crossover intermediates 1)
- RALBP1 (ralA binding protein 1)
- CHRNA3 (cholinergic receptor nicotinic alpha 3 subunit)
- DTNB (dystrobrevin beta)
- SLC29A3 (solute carrier family 29 member 3)
- PAK3 (p21 (RAC1) activated kinase 3)
- PSEN1 (presenilin 1)
- RYR2 (ryanodine receptor 2)
- QDPR (quinoid dihydropteridine reductase)
- NDNF (neuron derived neurotrophic factor)
- AP5S1 (adaptor related protein complex 5 subunit sigma 1)
- LCP1 (lymphocyte cytosolic protein 1)
- ZC3H11A (zinc finger CCCH-type containing 11A)
- IFT70B (intraflagellar transport 70B)
- ZNF469 (zinc finger protein 469)
- DMAC2 (distal membrane arm assembly component 2)
- GALNTL6 (polypeptide N-acetylgalactosaminyltransferase like 6)
- TNKS2 (tankyrase 2)
- CTNNA3 (catenin alpha 3)
- ZNF383 (zinc finger protein 383)
- AHSP (alpha hemoglobin stabilizing protein)
- RIPK4 (receptor interacting serine/threonine kinase 4)
- TMEM121B (transmembrane protein 121B)
- REX1BD (required for excision 1-B domain containing)
- SENP8 (SUMO peptidase family member, NEDD8 specific)
- F11R (F11 receptor)
- ZNF740 (zinc finger protein 740)
- VANGL2 (VANGL planar cell polarity protein 2)
- RPL10A (ribosomal protein L10a)
- VDAC1 (voltage dependent anion channel 1)
- CLCC1 (chloride channel CLIC like 1)
- PNPLA4 (patatin like domain 4, phospholipase and triacylglycerol lipase)
- COL1A2 (collagen type I alpha 2 chain)
- SLC47A1 (solute carrier family 47 member 1)
- SLC8A1 (solute carrier family 8 member A1)
- NEMF (nuclear export mediator factor)
- DFFB (DNA fragmentation factor subunit beta)
- ATG16L2 (autophagy related 16 like 2)
- TIA1 (TIA1 cytotoxic granule associated RNA binding protein)
- RANBP2 (RAN binding protein 2)
- DHX34 (DExH-box helicase 34)
- RBM27 (RNA binding motif protein 27)
- PDCL3 (phosducin like 3)
- IDNK (IDNK gluconokinase)
- SLC1A1 (solute carrier family 1 member 1)
- TRIM14 (tripartite motif containing 14)
- HSDL1 (hydroxysteroid dehydrogenase like 1)
